# GPR146 knockdown 96h MCF7

Organism: Homo sapiens
Source: Enrichr library L1000 Kinase and GPCR Perturbations
Set type: genes differentially expressed after knockdown, knockout, mutation or overexpression of the named gene
Resource: https://clue.io/

Up-regulated or higher (300):
FBXO4, CNTLN, TOMM22, AMELX, HEXA-AS1, TCTN1, DGLUCY, EPN3, DCTN6, BHLHE41, PDCD6, ADAM7, YY2, RANBP10, KHDC1L, DOCK9, KRT4, MARCHF7, GBF1, SCAPER, TRMU, MAPK8, SEC24B, PPIP5K1, FLJ11292,
GGA3, VN1R1, PDCD11, MAB21L1, ZNF287, LLPH, RBMS2, C8A, AGRP, PTCH2, FAM120C, SPATA6L, PRMT5, HR44, CHST4, ZNF280D, ENTPD7, CYLC2, ATF7IP, ANKRD55, EPHA5, TRMT2B, PGAP4, CETN3, TRRAP,
MUC6, PSME3IP1, DTWD1, PHEX, ADRB3, EPHB1, CFAP74, TESK2, RLBP1, RNASEH2B, ELK4, HMCES, IFT27, FERRY3, PDAP1, SLC25A28, OR2C1, TEP1, TRAV8-3, RSRC2, LPAR4, RNASEL, ZDHHC17, CNN1, RGSL1,
ITM2C, ANAPC2, ATXN3, STAMBPL1, PHC3, DENND4B, IFNA16, DCAF1, PLAGL1, PIGR, RDH16, BRF2, HCAR3, NME8, TAT, PRR14L, RYR2, TSGA10, NRL, SUMO4, BCL2L11, PPY2P, CHRNB4, ITIH1, SMIM2,
FCHSD2, CMTR1, IL18, PSG2, MAN2C1, NIPBL, TMEM38B, LSP1, TMEM161A, FGF21, NPY2R, TRMT9B, MRPL35, PSMC6, RNF139, NBN, ERCC6L, OR2F2, SNX29, AXIN1, CUTC, LRRC40, KMT2D, TRIM15, SCAND2P,
FOXD2, ERAP2, TRIM10, LOC100272228, KANK1, KERA, CRYBB3, FAM204A, CCR3, POLR2A, GNAQ, CUEDC2, POLR3B, SIRT7, CHRNB3, ARHGEF1, PTENP1, KCNA1, PRPF31, IFNA6, SMPD2, C5AR2, DDX24, CTAGE1, FARS2,
ZMAT5, FARP2, PI4KA, SSX3, CDT1, FEZ2, CTRB2, NOC2L, MBOAT7, NR6A1, XPC, TUBGCP5, PPRC1, NDST3, DESI1, ZFAND6, KRT12, ABCF1, UTP20, IL10RA, RPAIN, APC, PPP5C, LPAL2, ZFP36,
HES2, TLR3, COPE, RPL29, FASN, TAS2R14, HSP90B1, KIF13A, CFLAR, DNAL4, ZNF770, CYP2C8, RRBP1, KHDC4, HSPA5, NOX3, KRT9, TCOF1, ZNF518A, DNAAF1, VPS50, CDC14A, PEX11A, RBM19, ATXN8OS,
SMU1, KRT19P2, SRSF5, ITCH, HEATR3, KIAA1654, TCF12, MRPL46, RING1, TAS2R8, TOP3B, SNRPA1, ARF5, MTX2, BEGAIN, DHX38, MARS1, MRPS22, USP24, TEFM, TRIP11, NOL9, TFB1M, PMAIP1, RPL35,
RIT2, STOML1, TEX12, RPGR, SOX2, PMFBP1, APOBEC3C, SERPINB13, LGI2, PIK3R4, ZFP36L1, FCGR1A, LINC00474, SCGN, OTOF, CSPG4, GATA2, GOLGA6A, TRMO, OR2J2, CRACDL, COL19A1, NSD3, DRD3, PDCL,
SACK1E, URB2, CYSLTR1, CDC16, APAF1, SIGLEC6, FIS1, GPR22, MYNN, CHERP, LAMTOR3, FAM215A, OCLM, INPP5B, CT55, FAM90A1, TBC1D2B, MRPS7, HYDIN, DNAH3, OTULINL, ST8SIA1, PUM1, GALNS, ASIP,
DET1, HTN1, HEPH, ZNF484, OGA, ZNHIT2, RPL17, GH2, PAFAH1B2, HYMAI, ZNF215, WSCD2, CNPY3, STRA6, EZR, NGDN, IL17RC, IPO9, TAS2R3, ELL2, NLE1, XCR1, ADAM3A, CIDEA, MDN1

Down-regulated or lower (300):
NPEPPS GP2 PCDHB12 TMX4 HOXB3 LEMD3 TIPARP TNR SIGIRR UNC13B APEH SORBS1 FOXP3 TMEM50A AKAP10 SSR1 NR5A1 BTBD1 H2BC13 CAPN7 ATF7 GPR45 ARL3 CT62 TMUB2
ABI2 ABHD8 SBNO2 KIF21B FAM114A2 LIMS2 KLHL21 LUZP1 EI24 HMGCS1 CLCN1 AGAP2 TNN PPM1F GSTT4 BSCL2 GABARAPL3 GRM2 SPATA20 PLK3 CCT8 BEST1 GNAT3 MAPK1IP1L POLR3E
ADAMTSL2 HABP4 LOC729164 EIF3K SMCP SLC22A4 GPR143 CCDC71 ZNHIT6 DCAF7 ARAP3 PCDHA10 RPS3 AOC2 ATP8B2 CCR6 CMPK1 TRBV10-2 RNF121 MUL1 ACTN1 TDG UBE2G2 AASS RALB
UNC119B LOC100129250 TLE1 RBBP9 SKI CYTH2 COA7 RANBP9 LOC441601 CD180 LIMS1 PIP4K2B CDKL5 TES ZMYM6 EFCC1 COMMD9 IRF5 DPF1 CEMP1 CC2D1A TG ADH5 BLCAP KDM4A
KDELR3 MYL12A RPL11 DHX34 STIM1 PTPRJ SCN2B CCL23 EEF1AKMT2 CRYGC MCM4 RDH8 PCDHA2 POLR3K KDM5B SLC6A1 CLDN9 YTHDF1 LRRC75B NEUROG1 LIMK1 CYB561D2 GTF2E1 ABCD1 ADAMTS7
CPLX2 KRT35 PDHX MAGI1 SCT ZFP64 RPS29 MICU1 MOB1A FEV SLC25A3 KLF17P1 SUMO3 SLC39A8 ASF1B MAP3K10 SS18L2 RPL3 HNRNPUL2 PGAP1 WDR4 SOAT1 REEP5 ZNF132 TLX2
ARPC5 NFE2L1 PVR OR3A2 HDGFL3 CAPZB PPP6R3 CADM4 CNKSR1 SLC45A2 ELK3 PKD2L1 LARP4 MRPL20 TSPAN9 C11orf68 KRT83 PROP1 LILRB3 GIPR LSM14A NUS1P3 VHL ZNF764 SAA3P
ATP6V0B ZNF813 SPEF1 MRPL49 ANKS1B MYL10 ZBTB43 EIF3M NME7 TIA1 PRM1 DYNLRB1 MPP1 HSD17B12 GCA CLCF1 NOS3 CCSER2 KIAA0586 POMC PKN1 WDR55 RELA SEPHS2 TACR2
CEP97 PHLDB1 ABCC8 PCSK1 ZNF358 MBL1P FOXN1 ABCB6 CCT6A CTNNAL1 ATP5F1C DPEP2 PORCN USP4 ANKRD53 EIF4E OPLAH GRIK5 IGLV3-19 TSN EDEM3 KRTAP5-9 ZNF444 UNC93A ATP5ME
S1PR2 TM9SF4 GP6 TOR1A ATP5PF CEP104 PLCG1 RPS4X TRIM44 TIMELESS SKAP2 TRIM17 ATMIN TP53TG5 RPLP0 SMPD1 PPP1R3D POU3F3 ERP44 E2F1 GNPAT TEDC2 ADAM20 PIGV PLK1
DOCK10 PARD6A RER1 MGAT3 INSL3 KCNQ4 AMELY TUBB7P UROD OXCT2 COX11 ICAM1 HMX1 KRT8P12 ZMYM4 KRT3 HNF4A ARHGAP10 NSG1 ATG2B GPR171 ILK CLSTN1 CAMKV AMHR2
KIR3DL1 KIF5C MRPS16 ALK GLMN TACO1 HSF2BP ZNF221 CNMD CCL18 SLC1A2 TPT1 TADA2A UBE2A N4BP2L1 CAMK2B NAA38 CYP2U1 RWDD3 PHKA2 UCP3 ITGB5 MADD ANAPC13 RAD51D
